Vitamin K4_C-33 A
Homo sapiens, Harmonizome dataset Tahoe Therapeutics Tahoe 100M Perturbation Atlas

Vitamin K4 perturbation in C-33 A cell line (Tahoe Therapeutics)

Set type: drug perturbation
Association: gene-drug perturbation associations by differential expression of gene following drug perturbation
Measurement: gene expression by RNA-seq

Increased expression (100):
SLIT2 TENM3 ERBB4 CADM2 RERE COL5A2 CTNNA2 ZNF608 DST MCTP1 NR5A2 NEBL CDH18 FMNL2 TOX NPAS3 OSBPL10 KCNH5 ARHGAP32 IMMP2L FAT1 RABGAP1L RAPGEF2 LRPPRC CTNNA3
PTK2 LIMS1 ANKRD36 EIF4B VMP1 CARMIL1 TTC28 CMSS1 ANKS1B LRBA PANK3 TNRC18 RANBP17 TRIO ALMS1 ADGRG6 IARS1 WDR43 PCDH9 SHROOM3 NRG1 MTAP LUC7L2 DNAJB14 SUGCT
DENND1A CELF2 AUTS2 NF1 HMGA2 DHX15 ZNF146 YAP1 SYNE1 ZNF407 AGO3 SOX5 PSAT1 PAXIP1 ATM ZCCHC7 GRID2 SPIDR CTBP2 TMEM117 UBR5 SLC4A7 QSER1 CBR4 ATP9A
PSPC1 MCU RABGGTB PSME4 SMG6 ALG13 SPIRE1 TOR1AIP2 MSRB3 SRSF1 ITSN1 SMG1 HNRNPR DDHD1 TBC1D32 PCNX1 DHFR ADAM9 NAA15 AKT3 ADGRA3 WWC2 RIMKLB ANKRD17 SCAF8

Decreased expression (100):
GAPDH RPS8 PTMA RPS6 HSP90AA1 TMSB10 RPLP1 RPL11 ACTG1 RPS19 HSP90B1 IFI6 RPL23 RPS4X RPL31 SOX4 RPL28 RPL36 RPLP2 B2M RPL26 RPL37A RPL12 RPS21 RPL34
RPL19 RPS3 RPL5 RPS29 NUCKS1 TPT1 RPL35A RPS5 GNAS RPS11 ENO1 NR2F1 RPS13 RPS12 RPL13A RPL32 RPS24 FAM162A HMGB1 HNRNPA2B1 ISG15 RPL9 PNISR RPL17-C18orf32 RPLP0
PGK1 RPS17 RPL7A RPL38 EEF2 RPL30 TPI1 RPL37 MYL12B RPS25 RPS27A PSMA7 FTL VIM TOP2A MT2A HNRNPH1 NAP1L1 RPL18 NR4A3 RPS23 DEK RPL36A RBM25 RPS15
SEMA3D RPS16 SEPTIN7 WSB1 LOC112694756 EIF1 RPL8 ATP5F1E S100A9 EGR1 YBX1 PKM RPS10 ARL6IP1 PHIP WDR45B RPS20 RACK1 SLC2A3 ATP1B3 CENPF TUBA1B HMGB2 HSP90AB1 HLA-B
